Organism: Homo sapiens
Source: Enrichr library LINCS L1000 Chem Pert Consensus Sigs
Set type: genes differentially expressed after treatment with a drug or compound
Resource: https://maayanlab.cloud/sigcom-lincs/#/Download

Up-regulated or higher (244):
TMEM158, GSTA4, GPR65, DEPP1, FKBP11, TRIB2, IDO1, IGFBP2, IRS2, SERHL2, LDOC1, MTA1, IGFBP6, KRT14, PLA2G7, IFI44L, CD320, SFTPD, GGA3, CD58, ADGRL2, EREG, GPC3, LEPR, LMOD1,
RUBCNL, CAV1, ARID1A, FAM234B, TCEAL2, ADAMDEC1, MYBPC1, NME4, CCNB1IP1, SERPING1, EXT1, NUCB1, FMO3, C1RL, LTF, PDHX, SNRPB, ALDH3A1, NUCKS1, PCNA, CCN3, C1R, ZNF22, XAF1, TRIP10,
MEF2C, IFITM2, DKC1, SIGLEC1, RPS5, COL4A6, PGC, ABCG2, FMO5, SELENBP1, PNISR, GRIA2, TBC1D4, C2CD5, CD40, CD200, TSPAN4, GBP1, FN1, PLIN2, APOB, SLC16A1, GPATCH8, NTS, SETD2,
GLUL, SELENOW, SNX10, SND1, STAT6, GJA1, SPINT2, WEE1, GAL, GPX3, TTN, FCGRT, ALDH3A2, SH3BGRL, SPARCL1, RARRES1, TMEM164, HEBP1, RGS13, PAK1, SPRED2, CDK6, SERPINE2, ENO2, ALDH1A1,
PDE4B, RBPMS, MCOLN1, HOXA10, CRYAB, TLK2, RTN1, DHDDS, IMPDH2, ALDH2, FLT1, CPQ, FMO2, CLIC2, IQGAP2, LAMP3, AZGP1, SFRP1, SUB1, CLCA2, PGGHG, POLR1D, TAGLN, CP, MS4A6A,
COL4A5, PLCB1, RGN, GAS1, SLC29A1, STK26, ITGA7, MSRB2, CXCL10, DMD, NDRG2, TARBP1, TPM2, CHI3L1, CCN2, ENPP2, RORA, COXFA4L2, FRY, TCF4, TFPI, AP2M1, IGF2BP3, MBOAT7, MS4A4A,
CALCOCO1, CNN3, C1S, TLN1, RCAN1, MGST2, GATAD1, DDX60, ACADVL, TRIM22, HPGD, SNRNP70, HLF, AKR1C3, ADA, LAMA4, PMM2, FOXN3, AOX1, ANP32A, CXCL9, VSNL1, ADAMTS5, CELF2, SCN3A,
ANG, OPN3, ADM, TNFSF10, CXCL11, P2RY14, RNF167, IKZF1, CCL8, FAM193B, SRSF5, AMT, KLHDC3, ADH1B, RIMS3, CNTNAP2, RSL1D1, GCLC, GIMAP5, KANK1, ZNF589, CA12, IGSF3, CD36, ABCA1,
PSTPIP2, TIMP4, POSTN, CYP26B1, NES, FABP5, IRF8, SLC39A14, EHBP1, TRIP6, GABBR1, CST3, COL6A3, FHL1, SLC5A6, SERPINB9, MTPAP, CHRDL1, NID1, COX16, AKR1B10, GSDME, PIM1, CD163, PBX1,
TBX3, LDB2, TNC, HMGA1, ACAA1, ACSL4, NR1H2, PMP22, RELN, RTN2, ANPEP, DNAJA3, HACD1, TSPAN7, PON3, P3H2, DPP4, SELENOP, UBP1

Down-regulated or lower (248):
QPCT, EHF, SLC35F2, PLAU, MFAP3L, PURA, KIF3B, EXOSC4, TRAF3, DDIT4, MGAT2, CDC45, CEACAM6, HOXD1, MICAL2, TWSG1, ZFP36L1, BCAS1, SPRR3, SPAG1, UBE2E3, SLC16A6, CCNB2, MAP1LC3B, KCNJ15,
CBY1, MSLN, ADD3, COTL1, PPP1R3C, FKBP9, POLR2K, OLFM4, HOXC6, RIDA, UPP1, TCN1, RGS3, ECM1, DNAJB1, ZFYVE16, ELF3, KCTD12, LCN2, GNG11, SORL1, DAD1, NPTX2, CX3CR1, CLIC4,
TNIP1, TPPP3, VAMP8, RPA3, CEACAM7, WFDC1, MUC5B, NME7, CYTL1, EZR, BAX, FGFR2, PMEPA1, TXNDC9, RHOB, EVI2A, SC5D, SPAG16, CDK2AP2, GALNT3, EIF5, NGRN, CCNE2, CHAC1, MAP7,
CYCS, CAST, TMEM97, MUC4, BHLHE41, DLK1, CDCA4, TRIM29, SPA17, CD99, INHBA, CCL5, GOT1, TBL1X, AOC1, IPO13, CEACAM5, TM9SF3, G0S2, EPCAM, NME5, UCHL1, ITM2C, SPINK1, GUCY1A1,
LTBP1, PTPRCAP, COPS8, KIAA0753, TMEM231, UFD1, COL10A1, PKP4, PLPP2, MAPK1, TRIM36, COL11A1, GCA, IFNGR1, SQLE, PXDN, PENK, CMC2, HMGB3, PDCD10, GOLM1, CYBA, CCNB1, IFT25, KRT20,
CETN2, ATP5F1E, UXS1, TKTL1, PCDH9, CPA3, HMOX1, ITGB7, SIM2, CAPN2, FNBP1L, TRIM8, PHF10, SCYL3, GDF15, SST, DYNLL1, SGK1, INSIG1, LGALS3, SMARCA1, ERBIN, WIPI1, IL1R1, ZBTB18,
MRFAP1L1, SLBP, AHNAK, TOX3, NOSIP, MRPL40, SFRP4, SCD, SS18, ITGB1BP1, SPON1, TMEM204, AKR7A2, COL14A1, USP22, GNAS, NRIP3, NEMP1, OCA2, EHD1, E2F2, S100A10, CRISP3, LGALS1, AREG,
LRRN3, ESYT1, SLC12A2, GSTM3, CNOT4, TIMM8B, UBE2B, ARF4, S100P, STX3, AP2B1, NR4A2, ANO1, SERINC5, SLC26A2, ETNPPL, NDE1, LRRC15, MMP3, ATG3, TMPRSS4, CXCL8, CIB1, POU4F1, EPHA3,
WASHC3, NOTCH2NLA, UCP2, CPT1A, BIK, BMP6, CALB1, PDCD4, ADAP1, GPRC5A, ASRGL1, LYPLA1, FGFR3, DEFB1, CTBP2, S100A11, RNASET2, MAL, ASAP2, REEP5, PFKFB3, PNMA1, RGS10, ITGBL1, AIMP2,
SKAP2, BPIFA1, CDC42EP3, SULF1, CLC, SH3GLB1, ITGAV, GPR137B, CRISPLD2, MLF1, NXN, TWF1, TOB1, RASSF2, PSMA6, MNS1, CASP7, DNAAF1, COMP, ALDH3B1, KIF2A, LAMC2, ALOX5

Gene list: Benactyzine
